# lanatoside C-4328

Organism: Homo sapiens
Source: Enrichr library Old CMAP
Set type: genes differentially expressed after treatment with a drug or compound
Resource: http://www.broadinstitute.org/cmap/

Up-regulated or higher (100):
GADD45B, LINC00597, AMOTL2, FOS, MARCHF6, C3orf52, SLC30A1, CCNL1, AREG, H2BC8, ANKRD12, PTGS2, NR4A2, GEM, KITLG, ABL2, HYMAI, RSRC2, IL11, ETS2, CYLD, NEDD4L, KLF6, GPR87, EGR1,
ARL14, BACH1, DDIT3, ZFP36, ADM, PPP1R15A, FBXW7, SLC19A2, DUSP1, AFF4, STK17B, CYP1A1, PMAIP1, EDRF1, CLK1, HBP1, BTG2, KLHL24, DNAJB4, SGK1, DUSP10, JUND, ZBTB10, EDN1, CRISPLD2,
HNRNPD, TSC22D2, KLHL20, BLZF1, KCNJ2, CYP1B1, RHOB, PLEKHM1, ZNF24, MAFF, MYLIP, KLF4, TEX14, TPP1, HBEGF, TNFAIP3, MCL1, CCNT2, DLX2, CLCF1, TXNIP, FRS2, EFNA1, PSPC1, STX3,
LOC100288387, IL6, SLC4A7, TIPARP, TENT5C, ATF3, CCN1, YTHDC1, CDKN1A, FOSB, SRSF5, RAB30, ARC, JUN, SMAD7, CDKN2AIP, TRA2A, YOD1, TUFT1, EGR2, RUNX1, RND1, CTH, IL33R, NFKBIA

Down-regulated or lower (100):
- ABI3BP (ABI family member 3 binding protein)
- ACBD4 (acyl-CoA binding domain containing 4)
- ACTC1 (actin alpha cardiac muscle 1)
- AMT (aminomethyltransferase)
- ANG (angiogenin)
- ANKRD36B (ankyrin repeat domain 36B)
- ANKZF1 (ankyrin repeat and zinc finger peptidyl tRNA hydrolase 1)
- ANP32A-IT1 (ANP32A intronic transcript 1)
- ASB13 (ankyrin repeat and SOCS box containing 13)
- BACH2 (BACH transcriptional regulator 2)
- C1QTNF1 (C1q and TNF related 1)
- C2orf68 (chromosome 2 open reading frame 68)
- CBR3 (carbonyl reductase 3)
- CBX8 (chromobox 8)
- CCNO (cyclin O)
- CDC7 (cell division cycle 7)
- CEP295 (centrosomal protein 295)
- CISH (cytokine inducible SH2 containing protein)
- CUZD1 (CUB and zona pellucida like domains 1)
- DCAF4 (DDB1 and CUL4 associated factor 4)
- DNAAF2 (dynein axonemal assembly factor 2)
- DTX2 (deltex E3 ubiquitin ligase 2)
- EEF2KMT (eukaryotic elongation factor 2 lysine methyltransferase)
- EFNA3 (ephrin A3)
- EFNB1 (ephrin B1)
- ELP6 (elongator acetyltransferase complex subunit 6)
- FADD (Fas associated via death domain)
- FANCF (FA complementation group F)
- FBXL15 (F-box and leucine rich repeat protein 15)
- FCHO1 (FCH and mu domain containing endocytic adaptor 1)
- G0S2 (G0/G1 switch 2)
- GEMIN4 (gem nuclear organelle associated protein 4)
- GEMIN6 (gem nuclear organelle associated protein 6)
- GLB1L (galactosidase beta 1 like)
- HMGA2 (high mobility group AT-hook 2)
- HPF1 (histone PARylation factor 1)
- HPS6 (HPS6 biogenesis of lysosomal organelles complex 2 subunit 3)
- HYAL3 (hyaluronidase 3)
- IFIT5 (interferon induced protein with tetratricopeptide repeats 5)
- JRKL (JRK like)
- LOC100127972
- LOC100288939
- LOC257152
- LSM14B (LSM family member 14B)
- MAGEH1 (MAGE family member H1)
- METTL8 (methyltransferase 8, tRNA N3-cytidine)
- MRNIP (MRN complex interacting protein)
- MRPL58 (mitochondrial ribosomal protein L58)
- MTCL2 (microtubule crosslinking factor 2)
- MXD3 (MAX dimerization protein 3)
- MYO1F (myosin IF)
- NOL12 (nucleolar protein 12)
- NSUN5P1 (NSUN5 pseudogene 1)
- NSUN5P2 (NSUN5 pseudogene 2)
- P2RY6 (pyrimidinergic receptor P2Y6)
- PCOLCE (procollagen C-endopeptidase enhancer)
- PCYOX1L (prenylcysteine oxidase 1 like)
- PIK3C2B (phosphatidylinositol-4-phosphate 3-kinase catalytic subunit type 2 beta)
- PIN1P1 (peptidylprolyl cis/trans isomerase, NIMA-interacting 1 pseudogene 1)
- PLEKHO1 (pleckstrin homology domain containing O1)
- POGK (pogo transposable element derived with KRAB domain)
- PPP1R3D (protein phosphatase 1 regulatory subunit 3D)
- PRICKLE3 (prickle planar cell polarity protein 3)
- PRSS53 (serine protease 53)
- PUS7L (pseudouridine synthase 7 like)
- RBM15B (RNA binding motif protein 15B)
- RFC4 (replication factor C subunit 4)
- RGS20 (regulator of G protein signaling 20)
- RHOBTB1 (Rho related BTB domain containing 1)
- RHOBTB2 (Rho related BTB domain containing 2)
- RIN1 (Ras and Rab interactor 1)
- RIOX1 (ribosomal oxygenase 1)
- RPP40 (ribonuclease P/MRP subunit p40)
- RSAD1 (radical S-adenosyl methionine domain containing 1)
- RUFY2 (RUN and FYVE domain containing 2)
- RUNX1-IT1 (RUNX1 intronic transcript 1)
- SCO2 (synthesis of cytochrome C oxidase 2)
- SETD6 (SET domain containing 6, protein lysine methyltransferase)
- SLC25A28 (solute carrier family 25 member 28)
- SLC46A3 (solute carrier family 46 member 3)
- SLITRK5 (SLIT and NTRK like family member 5)
- SMARCAL1 (SNF2 related chromatin remodeling annealing helicase 1)
- SNHG3 (small nucleolar RNA host gene 3)
- SNPH (syntaphilin)
- SPTLC3 (serine palmitoyltransferase long chain base subunit 3)
- TAOK1 (TAO kinase 1)
- THAP7 (THAP domain containing 7)
- TLN1 (talin 1)
- TRIM45 (tripartite motif containing 45)
- USP20 (ubiquitin specific peptidase 20)
- ZBED8 (zinc finger BED-type containing 8)
- ZBTB3 (zinc finger and BTB domain containing 3)
- ZFP69B (ZFP69 zinc finger protein B)
- ZNF239 (zinc finger protein 239)
- ZNF32 (zinc finger protein 32)
- ZNF365 (zinc finger protein 365)
- ZNF37BP (zinc finger protein 37B, pseudogene)
- ZNF606 (zinc finger protein 606)
- ZNF76 (zinc finger protein 76)
- ZNF862 (zinc finger protein 862)
